Gene list: BRD-K93754473_-666_SW620_6.0_h_28.39_um
Species: Homo sapiens
Database: Harmonizome dataset LINCS L1000 CMAP Signatures of Differentially Expressed Genes for Small Molecules
Set type: small molecule perturbation
Association: gene-small molecule associations by differential expression of gene following small molecule perturbation
Measurement: gene expression by L1000 assay

Increased expression (44):
JCHAIN SULF1 HLA-DQA1 EIF4A1 APOD TFAP2C ASNS NR1H2 MSMO1 DHRS2 1060P11.3 CD52 ITM2A SPARC ACAT2 STAR HPGD MB TNNT1 MYBPC1 CORO1A INSIG1 FHOD3 KRT19 GPNMB
S100A13 IFI16 COMP CLEC2B HSPA1A IFNAR1 F11R YPEL5 TCEAL2 DNM1L LGALS8 THBS2 DDIT4 AMIGO2 GAGE3 CSTA HMGCS1 FADS1 STEAP1

Decreased expression (22):
- KAZN (kazrin, periplakin interacting protein)
- SRGN (serglycin)
- FKBP10 (FKBP prolyl isomerase 10)
- CHN2 (chimerin 2)
- AXIN1 (axin 1)
- CHIC2 (cysteine rich hydrophobic domain 2)
- GRIA2 (glutamate ionotropic receptor AMPA type subunit 2)
- UBE2S (ubiquitin conjugating enzyme E2 S)
- COL2A1 (collagen type II alpha 1 chain)
- MT1E (metallothionein 1E)
- MS4A6A (membrane spanning 4-domains A6A)
- DACH1 (dachshund family transcription factor 1)
- ID1 (inhibitor of DNA binding 1)
- STK39 (serine/threonine kinase 39)
- CAST (calpastatin)
- MGP (matrix Gla protein)
- CDC20 (cell division cycle 20)
- CXCL8 (C-X-C motif chemokine ligand 8)
- SERTAD2 (SERTA domain containing 2)
- FOLR1 (folate receptor alpha)
- CXCL14 (C-X-C motif chemokine ligand 14)
- NT5DC2 (5'-nucleotidase domain containing 2)
